Tofacitinib (citrate)_hTERT-HPNE
Homo sapiens, Harmonizome dataset Tahoe Therapeutics Tahoe 100M Perturbation Atlas

Tofacitinib (citrate) perturbation in hTERT-HPNE cell line (Tahoe Therapeutics)

Set type: drug perturbation
Association: gene-drug perturbation associations by differential expression of gene following drug perturbation
Measurement: gene expression by RNA-seq

Increased expression (100):
- AKAP12 (A-kinase anchoring protein 12)
- FN1 (fibronectin 1)
- CD44 (CD44 molecule (IN blood group))
- MYO10 (myosin X)
- B2M (beta-2-microglobulin)
- FTH1 (ferritin heavy chain 1)
- MYH9 (myosin heavy chain 9)
- STC1 (stanniocalcin 1)
- ITGB1 (integrin subunit beta 1)
- MAP4K4 (mitogen-activated protein kinase kinase kinase kinase 4)
- SPRED2 (sprouty related EVH1 domain containing 2)
- ERRFI1 (ERBB receptor feedback inhibitor 1)
- ATP13A3 (ATPase 13A3)
- VEGFA (vascular endothelial growth factor A)
- TPT1 (tumor protein, translationally-controlled 1)
- MT2A (metallothionein 2A)
- PPP1R15A (protein phosphatase 1 regulatory subunit 15A)
- LOXL2 (lysyl oxidase like 2)
- FRMD6 (FERM domain containing 6)
- GAPDH (glyceraldehyde-3-phosphate dehydrogenase)
- CLMP (CXADR like cell adhesion molecule)
- NDRG1 (N-myc downstream regulated 1)
- TPM3 (tropomyosin 3)
- NOTCH2 (notch receptor 2)
- ANXA2 (annexin A2)
- ARHGAP21 (Rho GTPase activating protein 21)
- RPS3 (ribosomal protein S3)
- SGIP1 (SH3GL interacting endocytic adaptor 1)
- P4HA1 (prolyl 4-hydroxylase subunit alpha 1)
- BTG1 (BTG anti-proliferation factor 1)
- EIF1 (eukaryotic translation initiation factor 1)
- EGFR (epidermal growth factor receptor)
- DCBLD2 (discoidin, CUB and LCCL domain containing 2)
- MMP12 (matrix metallopeptidase 12)
- CXCL8 (C-X-C motif chemokine ligand 8)
- AKAP13 (A-kinase anchoring protein 13)
- DSPP (dentin sialophosphoprotein)
- RPS17 (ribosomal protein S17)
- EEF2 (eukaryotic translation elongation factor 2)
- PRRC2C (proline rich coiled-coil 2C)
- RACK1 (receptor for activated C kinase 1)
- HSP90AB1 (heat shock protein 90 alpha family class B member 1)
- SRRM2 (serine/arginine repetitive matrix 2)
- ETS1 (ETS proto-oncogene 1, transcription factor)
- WWTR1 (WW domain containing transcription regulator 1)
- RPS12 (ribosomal protein S12)
- P4HB (prolyl 4-hydroxylase subunit beta)
- CLIP2 (CAP-Gly domain containing linker protein 2)
- SMAD3 (SMAD family member 3)
- RPS7 (ribosomal protein S7)
- PDGFRB (platelet derived growth factor receptor beta)
- EEF1A1 (eukaryotic translation elongation factor 1 alpha 1)
- SPRED1 (sprouty related EVH1 domain containing 1)
- PABPC1 (poly(A) binding protein cytoplasmic 1)
- AKT3 (AKT serine/threonine kinase 3)
- MAP1B (microtubule associated protein 1B)
- BZW1 (basic leucine zipper and W2 domains 1)
- PHC2 (polyhomeotic homolog 2)
- RNF145 (ring finger protein 145)
- MSN (moesin)
- TNS1 (tensin 1)
- RASSF8 (Ras association domain family member 8)
- KMT2E (lysine methyltransferase 2E (inactive))
- ETV3 (ETS variant transcription factor 3)
- APLP2 (amyloid beta precursor like protein 2)
- PALM2AKAP2 (PALM2 and AKAP2 fusion)
- ZEB2 (zinc finger E-box binding homeobox 2)
- ADAMTS6 (ADAM metallopeptidase with thrombospondin type 1 motif 6)
- HMGA2 (high mobility group AT-hook 2)
- RPL37 (ribosomal protein L37)
- SMURF1 (SMAD specific E3 ubiquitin protein ligase 1)
- SET (SET nuclear proto-oncogene)
- RPL12 (ribosomal protein L12)
- PGK1 (phosphoglycerate kinase 1)
- RASA3 (RAS p21 protein activator 3)
- CHD1 (chromodomain helicase DNA binding protein 1)
- SUPT6H (SPT6 homolog, histone chaperone and transcription elongation factor)
- ITGA2 (integrin subunit alpha 2)
- ANGPTL4 (angiopoietin like 4)
- TXNIP (thioredoxin interacting protein)
- CSDE1 (cold shock domain containing E1)
- BHLHE40 (basic helix-loop-helix family member e40)
- CDK17 (cyclin dependent kinase 17)
- ENO1 (enolase 1)
- RPS18 (ribosomal protein S18)
- BNIP3 (BCL2 interacting protein 3)
- FAM13A (family with sequence similarity 13 member A)
- PLAUR (plasminogen activator, urokinase receptor)
- TMEM165 (transmembrane protein 165)
- NAMPT (nicotinamide phosphoribosyltransferase)
- TMF1 (TATA element modulatory factor 1)
- AFF3 (ALF transcription elongation factor 3)
- NAP1L1 (nucleosome assembly protein 1 like 1)
- TM4SF1 (transmembrane 4 L six family member 1)
- ARRDC3 (arrestin domain containing 3)
- NKTR (natural killer cell triggering receptor)
- RFX8 (regulatory factor X8)
- KPNA4 (karyopherin subunit alpha 4)
- CELF1 (CUGBP Elav-like family member 1)
- DUSP6 (dual specificity phosphatase 6)

Decreased expression (100):
- COL1A1 (collagen type I alpha 1 chain)
- VIM (vimentin)
- COL6A3 (collagen type VI alpha 3 chain)
- PAPPA (pappalysin 1)
- HSPA5 (heat shock protein family A (Hsp70) member 5)
- COL1A2 (collagen type I alpha 2 chain)
- ADGRB3 (adhesion G protein-coupled receptor B3)
- TMSB10 (thymosin beta 10)
- HSP90B1 (heat shock protein 90 beta family member 1)
- COL3A1 (collagen type III alpha 1 chain)
- PDE4D (phosphodiesterase 4D)
- COL5A2 (collagen type V alpha 2 chain)
- ADAMTS12 (ADAM metallopeptidase with thrombospondin type 1 motif 12)
- SERPINE1 (serpin family E member 1)
- GREM1 (gremlin 1, DAN family BMP antagonist)
- CDH13 (cadherin 13)
- COL6A2 (collagen type VI alpha 2 chain)
- OXR1 (oxidation resistance 1)
- MARCKS (myristoylated alanine rich protein kinase C substrate)
- INTS6 (integrator complex subunit 6)
- REV3L (REV3 like, DNA directed polymerase zeta catalytic subunit)
- ITPR1 (inositol 1,4,5-trisphosphate receptor type 1)
- S100A6 (S100 calcium binding protein A6)
- CALD1 (caldesmon 1)
- COL6A1 (collagen type VI alpha 1 chain)
- FNDC3B (fibronectin type III domain containing 3B)
- UACA (uveal autoantigen with coiled-coil domains and ankyrin repeats)
- TPM4 (tropomyosin 4)
- ABCA1 (ATP binding cassette subfamily A member 1)
- PRSS23 (serine protease 23)
- CAVIN1 (caveolae associated protein 1)
- HIPK2 (homeodomain interacting protein kinase 2)
- SEMA5A (semaphorin 5A)
- PTMA (prothymosin alpha)
- CEMIP (cell migration inducing hyaluronidase 1)
- DNER (delta/notch like EGF repeat containing)
- FBN1 (fibrillin 1)
- ACTG1 (actin gamma 1)
- PDIA3 (protein disulfide isomerase family A member 3)
- CD55 (CD55 molecule (Cromer blood group))
- NAV1 (neuron navigator 1)
- AHNAK (AHNAK nucleoprotein)
- MDM2 (MDM2 proto-oncogene)
- VCL (vinculin)
- DLC1 (DLC1 Rho GTPase activating protein)
- PRR16 (proline rich 16)
- IGF2 (insulin like growth factor 2)
- COL4A1 (collagen type IV alpha 1 chain)
- PKM (pyruvate kinase M1/2)
- RBMS3 (RNA binding motif single stranded interacting protein 3)
- MAML2 (mastermind like transcriptional coactivator 2)
- RPLP1 (ribosomal protein lateral stalk subunit P1)
- HDLBP (high density lipoprotein binding protein)
- PRKG1 (protein kinase cGMP-dependent 1)
- RNF213 (ring finger protein 213)
- RPL34 (ribosomal protein L34)
- AGAP1 (ArfGAP with GTPase domain, ankyrin repeat and PH domain 1)
- OSMR (oncostatin M receptor)
- HNRNPA2B1 (heterogeneous nuclear ribonucleoprotein A2/B1)
- MMP1 (matrix metallopeptidase 1)
- LIMS1 (LIM zinc finger domain containing 1)
- COL5A1 (collagen type V alpha 1 chain)
- ZCCHC7 (zinc finger CCHC-type containing 7)
- NREP (neuronal regeneration related protein)
- CRADD (CARD and death domain containing adaptor protein)
- FARP1 (FERM, ARH/RhoGEF and pleckstrin domain protein 1)
- VDAC1 (voltage dependent anion channel 1)
- COG6 (component of oligomeric golgi complex 6)
- MTSS1 (MTSS I-BAR domain containing 1)
- GNAS (GNAS complex locus)
- POLR2A (RNA polymerase II subunit A)
- CAP1 (cyclase associated actin cytoskeleton regulatory protein 1)
- SPAG9 (sperm associated antigen 9)
- PCDH7 (protocadherin 7)
- AEBP2 (AE binding protein 2)
- COL4A2 (collagen type IV alpha 2 chain)
- SNX14 (sorting nexin 14)
- IER3 (immediate early response 3)
- DPYD (dihydropyrimidine dehydrogenase)
- AP3B1 (adaptor related protein complex 3 subunit beta 1)
- CCDC102B (coiled-coil domain containing 102B)
- TFPI2 (tissue factor pathway inhibitor 2)
- FTL (ferritin light chain)
- SASH1 (SAM and SH3 domain containing 1)
- PDLIM5 (PDZ and LIM domain 5)
- CHD9 (chromodomain helicase DNA binding protein 9)
- AGO3 (argonaute RISC catalytic component 3)
- CUX1 (cut like homeobox 1)
- GNB1 (G protein subunit beta 1)
- ITGB3 (integrin subunit beta 3)
- ASCC3 (activating signal cointegrator 1 complex subunit 3)
- RRBP1 (ribosome binding protein 1)
- RPS16 (ribosomal protein S16)
- MACF1 (microtubule actin crosslinking factor 1)
- HERC4 (HECT and RLD domain containing E3 ubiquitin protein ligase 4)
- GLG1 (golgi glycoprotein 1)
- RUNX1 (RUNX family transcription factor 1)
- SERF2 (small EDRK-rich factor 2)
- PSD3 (pleckstrin and Sec7 domain containing 3)
- TIMP2 (TIMP metallopeptidase inhibitor 2)
